Gene set: BRD-K68143200_-666_HEPG2_6.0_h_10.0_um
Species: Homo sapiens
Database: Harmonizome dataset LINCS L1000 CMAP Signatures of Differentially Expressed Genes for Small Molecules
Set type: small molecule perturbation
Association: gene-small molecule associations by differential expression of gene following small molecule perturbation
Measurement: gene expression by L1000 assay

Increased expression (72):
- 1060P11.3
- ADM (adrenomedullin)
- AKR1B10 (aldo-keto reductase family 1 member B10)
- AKR1C1 (aldo-keto reductase family 1 member C1)
- ARG2 (arginase 2)
- ATF3 (activating transcription factor 3)
- BAG3 (BAG cochaperone 3)
- BCL6 (BCL6 transcription repressor)
- BMP2 (bone morphogenetic protein 2)
- BTG2 (BTG anti-proliferation factor 2)
- CCN1 (cellular communication network factor 1)
- CCN2 (cellular communication network factor 2)
- CD55 (CD55 molecule (Cromer blood group))
- CD9 (CD9 molecule)
- CDKN1A (cyclin dependent kinase inhibitor 1A)
- CEACAM6 (CEA cell adhesion molecule 6)
- CLDN4 (claudin 4)
- DDIT4 (DNA damage inducible transcript 4)
- DUSP6 (dual specificity phosphatase 6)
- EGR1 (early growth response 1)
- ELF3 (E74 like ETS transcription factor 3)
- EMP1 (epithelial membrane protein 1)
- EPAS1 (endothelial PAS domain protein 1)
- ETS2 (ETS proto-oncogene 2, transcription factor)
- F2RL1 (F2R like trypsin receptor 1)
- F3 (coagulation factor III, tissue factor)
- FOSB (FosB proto-oncogene, AP-1 transcription factor subunit)
- FOSL1 (FOS like 1, AP-1 transcription factor subunit)
- GADD45B (growth arrest and DNA damage inducible beta)
- GCLM (glutamate-cysteine ligase modifier subunit)
- GOLM1 (golgi membrane protein 1)
- GPNMB (glycoprotein nmb)
- GREM1 (gremlin 1, DAN family BMP antagonist)
- HBEGF (heparin binding EGF like growth factor)
- HES1 (hes family bHLH transcription factor 1)
- HMOX1 (heme oxygenase 1)
- HSPA6 (heat shock protein family A (Hsp70) member 6)
- ID1 (inhibitor of DNA binding 1)
- IER3 (immediate early response 3)
- JUN (Jun proto-oncogene, AP-1 transcription factor subunit)
- KLF4 (KLF transcription factor 4)
- MAFF (MAF bZIP transcription factor F)
- MAOA (monoamine oxidase A)
- MT1E (metallothionein 1E)
- MT1F (metallothionein 1F)
- MT1G (metallothionein 1G)
- MT1H (metallothionein 1H)
- MT1HL1 (metallothionein 1H like 1)
- MT1X (metallothionein 1X)
- MT2A (metallothionein 2A)
- NQO1 (NAD(P)H quinone dehydrogenase 1)
- NR4A1 (nuclear receptor subfamily 4 group A member 1)
- NR4A2 (nuclear receptor subfamily 4 group A member 2)
- PHLDA2 (pleckstrin homology like domain family A member 2)
- PLAU (plasminogen activator, urokinase)
- RGCC (regulator of cell cycle)
- RRAD (RRAD, Ras related glycolysis inhibitor and calcium channel regulator)
- SCN3A (sodium voltage-gated channel alpha subunit 3)
- SERPINE1 (serpin family E member 1)
- SFN (stratifin)
- SGK1 (serum/glucocorticoid regulated kinase 1)
- SLC2A3 (solute carrier family 2 member 3)
- SLC7A11 (solute carrier family 7 member 11)
- TCIM (transcriptional and immune response regulator)
- TGIF1 (TGFB induced factor homeobox 1)
- THBD (thrombomodulin)
- THBS1 (thrombospondin 1)
- TNFRSF21 (TNF receptor superfamily member 21)
- TRIB1 (tribbles pseudokinase 1)
- TXNRD1 (thioredoxin reductase 1)
- VEGFA (vascular endothelial growth factor A)
- ZFP36 (ZFP36 zinc finger CCCH-type)

Decreased expression (18):
POSTN QDPR ADGRG2 AKR7A2 GATM SKP2 KIF1B RBP1 DEPTOR CXCL12 DMD ZIC1 NSG1 MCAM CD36 ADD3 GAS1 AMDHD2
